Organism: Homo sapiens
Source: Harmonizome dataset Carcinogenome Chemical Perturbation Carcinogenicity Signatures
Set type: small molecule perturbation
Association: gene-small molecule perturbation associations by differential expression of gene following small molecule perturbation
Measurement: gene expression by L1000 assay

Increased expression (81):
CIAO3, ASCC3, HMOX1, PHKA1, CXCL2, GNAI1, TESK1, CYCS, TRPV2, UBQLN2, LPGAT1, EVL, PAGR1, WASF3, EDEM1, PIK3CA, FCHO1, TRH, GRB10, POLA2, STAP2, SMNDC1, GADD45G, PECR, MAPKAPK5,
C2CD2, BLMH, CCL2, KHDC4, PRKCQ, TSSC4, EAPP, KIF1B, TNFRSF14, H2BC21, ZDHHC6, THOC1, MYLK, NDUFA7, MAMLD1, EXTL2, POLR2K, NFKBIA, SKIC2, CKS1B, ATP6V0B, FYN, MANF, MAGEH1, CCP110,
FKBPL, HLA-DOB, SLC19A2, DPY19L4, DHX29, TNFAIP8, OTUD3, GOLM1, NTSR1, FCER1G, DFFA, ARMCX2, LCMT1, LAGE3, SIL1, TGM5, NXT1, CTDSPL, MRPL11, PKD2L1, RPRD1A, ABHD4, STX4, MRPL48, B4GAT1,
AGPAT1, ABCB6, CA9, CHODL, UNC13B, TREM1

Decreased expression (125):
- LDHD (lactate dehydrogenase D)
- ST6GALNAC2 (ST6 N-acetylgalactosaminide alpha-2,6-sialyltransferase 2)
- FGFR4 (fibroblast growth factor receptor 4)
- GNAS (GNAS complex locus)
- SLC35F2 (solute carrier family 35 member F2)
- HEATR1 (HEAT repeat containing 1)
- SLC25A13 (solute carrier family 25 member 13)
- PPP2R5E (protein phosphatase 2 regulatory subunit B'epsilon)
- UBE3C (ubiquitin protein ligase E3C)
- CDC25B (cell division cycle 25B)
- IARS2 (isoleucyl-tRNA synthetase 2, mitochondrial)
- SLC5A6 (solute carrier family 5 member 6)
- MAP7 (microtubule associated protein 7)
- ARID5B (AT-rich interaction domain 5B)
- PKIG (cAMP-dependent protein kinase inhibitor gamma)
- CASP7 (caspase 7)
- TBC1D31 (TBC1 domain family member 31)
- CCDC86 (coiled-coil domain containing 86)
- GRN (granulin precursor)
- GRWD1 (glutamate rich WD repeat containing 1)
- KIF14 (kinesin family member 14)
- HMG20B (high mobility group 20B)
- CDKN1B (cyclin dependent kinase inhibitor 1B)
- DCK (deoxycytidine kinase)
- ACAA1 (acetyl-CoA acyltransferase 1)
- TRAP1 (TNF receptor associated protein 1)
- IPO13 (importin 13)
- CBLL1 (Cbl proto-oncogene like 1)
- FTO (FTO alpha-ketoglutarate dependent dioxygenase)
- IER3 (immediate early response 3)
- ZNHIT6 (zinc finger HIT-type containing 6)
- TBCE (tubulin folding cofactor E)
- SLC17A6 (solute carrier family 17 member 6)
- SLC4A1AP (solute carrier family 4 member 1 adaptor protein)
- CHIC2 (cysteine rich hydrophobic domain 2)
- DHRS7 (dehydrogenase/reductase 7)
- TIMM17B (translocase of inner mitochondrial membrane 17B)
- MYD88 (MYD88 innate immune signal transduction adaptor)
- COPS7A (COP9 signalosome subunit 7A)
- ARID4B (AT-rich interaction domain 4B)
- WDR76 (WD repeat domain 76)
- SUPV3L1 (Suv3 like RNA helicase)
- CCT7 (chaperonin containing TCP1 subunit 7)
- MAP3K20 (mitogen-activated protein kinase kinase kinase 20)
- TSPAN6 (tetraspanin 6)
- BRINP3 (BMP/retinoic acid inducible neural specific 3)
- ZNF223 (zinc finger protein 223)
- PPA1 (inorganic pyrophosphatase 1)
- ASB9 (ankyrin repeat and SOCS box containing 9)
- MBTD1 (mbt domain containing 1)
- RBM34 (RNA binding motif protein 34)
- GPR176 (G protein-coupled receptor 176)
- LPAR4 (lysophosphatidic acid receptor 4)
- EIF2B2 (eukaryotic translation initiation factor 2B subunit beta)
- LPIN1 (lipin 1)
- BCAP31 (B cell receptor associated protein 31)
- VEZT (vezatin, adherens junctions transmembrane protein)
- DAZL (deleted in azoospermia like)
- ART3 (ADP-ribosyltransferase 3 (inactive))
- IRAK1 (interleukin 1 receptor associated kinase 1)
- RGS19 (regulator of G protein signaling 19)
- ITGB1BP1 (integrin subunit beta 1 binding protein 1)
- HESX1 (HESX homeobox 1)
- ZNF480 (zinc finger protein 480)
- GDF15 (growth differentiation factor 15)
- MICB (MHC class I polypeptide-related sequence B)
- RAVER2 (ribonucleoprotein, PTB binding 2)
- ADGRE3 (adhesion G protein-coupled receptor E3)
- UBR7 (ubiquitin protein ligase E3 component n-recognin 7)
- CHEK1 (checkpoint kinase 1)
- ALDH8A1 (aldehyde dehydrogenase 8 family member A1)
- SNX11 (sorting nexin 11)
- XRCC2 (X-ray repair cross complementing 2)
- RFNG (RFNG O-fucosylpeptide 3-beta-N-acetylglucosaminyltransferase)
- GSTM2 (glutathione S-transferase mu 2)
- REEP5 (receptor accessory protein 5)
- SRP14 (signal recognition particle 14)
- ID2 (inhibitor of DNA binding 2)
- XPNPEP3 (X-prolyl aminopeptidase 3)
- POLR1F (RNA polymerase I subunit F)
- ISOC2 (isochorismatase domain containing 2)
- FOXN2 (forkhead box N2)
- ERCC3 (ERCC excision repair 3, TFIIH core complex helicase subunit)
- NAALAD2 (N-acetylated alpha-linked acidic dipeptidase 2)
- C1RL (complement C1r subcomponent like)
- LRCH1 (leucine rich repeats and calponin homology domain containing 1)
- TEP1 (telomerase associated protein 1)
- SPRYD7 (SPRY domain containing 7)
- TAS2R10 (taste 2 receptor member 10)
- PLXNB3 (plexin B3)
- TTC27 (tetratricopeptide repeat domain 27)
- TTBK2 (tau tubulin kinase 2)
- FOXE3 (forkhead box E3)
- TRIM37 (tripartite motif containing 37)
- PREB (prolactin regulatory element binding)
- DIS3 (DIS3 exosome endoribonuclease and 3'-5' exoribonuclease)
- KRT86 (keratin 86)
- CCDC6 (coiled-coil domain containing 6)
- ZNF749 (zinc finger protein 749)
- COQ6 (coenzyme Q6, monooxygenase)
- DUSP11 (dual specificity phosphatase 11)
- DDX42 (DEAD-box helicase 42)
- PNLIP (pancreatic lipase)
- SPOP (speckle type BTB/POZ protein)
- MSH4 (mutS homolog 4)
- NGRN (neugrin, neurite outgrowth associated)
- TTC12 (tetratricopeptide repeat domain 12)
- MIS18BP1 (MIS18 binding protein 1)
- ADGB (androglobin)
- NFATC3 (nuclear factor of activated T cells 3)
- STAU1 (staufen double-stranded RNA binding protein 1)
- TM4SF1 (transmembrane 4 L six family member 1)
- TMEM115 (transmembrane protein 115)
- NDUFAF7 (NADH:ubiquinone oxidoreductase complex assembly factor 7)
- FKBP14 (FKBP prolyl isomerase 14)
- UBE4A (ubiquitination factor E4A)
- SLC25A3 (solute carrier family 25 member 3)
- DHX40 (DEAH-box helicase 40)
- SPANXB1 (SPANX family member B1)
- CST5 (cystatin D)
- ATP5PO (ATP synthase peripheral stalk subunit OSCP)
- KNTC1 (kinetochore associated 1)
- ZBTB33 (zinc finger and BTB domain containing 33)
- MTRF1 (mitochondrial translation release factor 1)
- R3HCC1L (R3H domain and coiled-coil containing 1 like)

Set: CRCGN011_HEPG2_24H:E11
dibutyltin diacetate 2.52 um perturbation at 24 h in HEPG2 (Carcinogenome)
